# LJP005 HA1E 24H-ruxolitinib-10

Organism: Homo sapiens
Source: Enrichr library LINCS L1000 Chem Pert
Set type: genes differentially expressed after treatment with a drug or compound
Resource: https://clue.io/

Up-regulated or higher (44):
HLA-G, PLAC8, MTSS1, NT5E, CSTA, CTSK, USP6NL, IGL, MGP, HEY1, SLC27A3, PRKAR2B, SNN, BEX4, BEX3, NR4A2, PSMB9, SOX9, TRIM2, PLCB1, PTGS2, LGALS4, HLA-C, SOX11, FUT9,
RGCC, FABP4, HLA-B, SLC2A10, C14orf132, CD36, HLA-F, PAN2, FGFR2, LTF, SALL2, RNF128, ADCY1, MYOF, EDNRB, ID1, ID3, PAPSS2, SYNM

Down-regulated or lower (41):
- SFRP1 (secreted frizzled related protein 1)
- LOX (lysyl oxidase)
- RCN1 (reticulocalbin 1)
- INSIG1 (insulin induced gene 1)
- GTPBP8 (GTP binding protein 8)
- VLDLR (very low density lipoprotein receptor)
- EDN1 (endothelin 1)
- AK4 (adenylate kinase 4)
- GLIPR1 (GLI pathogenesis related 1)
- CD59 (CD59 molecule (CD59 blood group))
- UGCG (UDP-glucose ceramide glucosyltransferase)
- TM4SF1 (transmembrane 4 L six family member 1)
- IGFBP3 (insulin like growth factor binding protein 3)
- SERPINE1 (serpin family E member 1)
- MAPK13 (mitogen-activated protein kinase 13)
- MARCKS (myristoylated alanine rich protein kinase C substrate)
- MFAP5 (microfibril associated protein 5)
- RFX5 (regulatory factor X5)
- NPR3 (natriuretic peptide receptor 3)
- UCHL1 (ubiquitin C-terminal hydrolase L1)
- FKBP11 (FKBP prolyl isomerase 11)
- CD320 (CD320 molecule)
- ADAM12 (ADAM metallopeptidase domain 12)
- LGR4 (leucine rich repeat containing G protein-coupled receptor 4)
- EGF (epidermal growth factor)
- CXCL12 (C-X-C motif chemokine ligand 12)
- AQP3 (aquaporin 3 (Gill blood group))
- IGF1R (insulin like growth factor 1 receptor)
- SCD (stearoyl-CoA desaturase)
- KRT7 (keratin 7)
- DEPTOR (DEP domain containing MTOR interacting protein)
- CXCL14 (C-X-C motif chemokine ligand 14)
- THBS1 (thrombospondin 1)
- CLIC4 (CLIC family member 4)
- CDH2 (cadherin 2)
- PDZK1IP1 (PDZK1 interacting protein 1)
- IDO1 (indoleamine 2,3-dioxygenase 1)
- DNAJB6 (DnaJ heat shock protein family (Hsp40) member B6)
- NPM1 (nucleophosmin 1)
- PDGFC (platelet derived growth factor C)
- BNIP3 (BCL2 interacting protein 3)
